TAK-901_COLO 205
Homo sapiens, Harmonizome dataset Tahoe Therapeutics Tahoe 100M Perturbation Atlas

TAK-901 perturbation in COLO 205 cell line (Tahoe Therapeutics)

Set type: drug perturbation
Association: gene-drug perturbation associations by differential expression of gene following drug perturbation
Measurement: gene expression by RNA-seq

Increased expression (100):
- LCN2 (lipocalin 2)
- B2M (beta-2-microglobulin)
- LMO7 (LIM domain 7)
- FTH1 (ferritin heavy chain 1)
- INTS6 (integrator complex subunit 6)
- TPT1 (tumor protein, translationally-controlled 1)
- HSP90B1 (heat shock protein 90 beta family member 1)
- RPS6 (ribosomal protein S6)
- SPTBN1 (spectrin beta, non-erythrocytic 1)
- EXT1 (exostosin glycosyltransferase 1)
- ERN1 (endoplasmic reticulum to nucleus signaling 1)
- GCLC (glutamate-cysteine ligase catalytic subunit)
- HSPA5 (heat shock protein family A (Hsp70) member 5)
- FTL (ferritin light chain)
- GOLGB1 (golgin B1)
- CANX (calnexin)
- SMAD3 (SMAD family member 3)
- HSP90AA1 (heat shock protein 90 alpha family class A member 1)
- LRCH1 (leucine rich repeats and calponin homology domain containing 1)
- GAPDH (glyceraldehyde-3-phosphate dehydrogenase)
- MBNL2 (muscleblind like splicing regulator 2)
- RRBP1 (ribosome binding protein 1)
- FAT1 (FAT atypical cadherin 1)
- DNAJC3 (DnaJ heat shock protein family (Hsp40) member C3)
- TSC22D1 (TSC22 domain family member 1)
- TMC5 (transmembrane channel like 5)
- EFNB2 (ephrin B2)
- DNAJC15 (DnaJ heat shock protein family (Hsp40) member C15)
- PHF3 (PHD finger protein 3)
- EIF1 (eukaryotic translation initiation factor 1)
- PABPC1 (poly(A) binding protein cytoplasmic 1)
- GFPT1 (glutamine--fructose-6-phosphate transaminase 1)
- AHI1 (Abelson helper integration site 1)
- P4HB (prolyl 4-hydroxylase subunit beta)
- RPL19 (ribosomal protein L19)
- GOLGA4 (golgin A4)
- RPS3 (ribosomal protein S3)
- SRRM2 (serine/arginine repetitive matrix 2)
- ANXA2 (annexin A2)
- PKM (pyruvate kinase M1/2)
- DST (dystonin)
- DSTN (destrin, actin depolymerizing factor)
- RPL37A (ribosomal protein L37a)
- RPL26 (ribosomal protein L26)
- B4GALT5 (beta-1,4-galactosyltransferase 5)
- AKAP9 (A-kinase anchoring protein 9)
- HIVEP2 (HIVEP zinc finger 2)
- DSCAM (DS cell adhesion molecule)
- UBR2 (ubiquitin protein ligase E3 component n-recognin 2)
- RPS12 (ribosomal protein S12)
- HSP90AB1 (heat shock protein 90 alpha family class B member 1)
- SIPA1L2 (signal induced proliferation associated 1 like 2)
- IER3 (immediate early response 3)
- RPS8 (ribosomal protein S8)
- ATP1B1 (ATPase Na+/K+ transporting subunit beta 1)
- GULP1 (GULP PTB domain containing engulfment adaptor 1)
- RPL11 (ribosomal protein L11)
- PDIA3 (protein disulfide isomerase family A member 3)
- RPL12 (ribosomal protein L12)
- PRRC2C (proline rich coiled-coil 2C)
- HLA-B (major histocompatibility complex, class I, B)
- DPP4 (dipeptidyl peptidase 4)
- RPS27 (ribosomal protein S27)
- MGAT5 (alpha-1,6-mannosylglycoprotein 6-beta-N-acetylglucosaminyltransferase)
- RPS13 (ribosomal protein S13)
- KYNU (kynureninase)
- TPR (translocated promoter region, nuclear basket protein)
- LOC102724023 (glutamine amidotransferase class 1 domain containing 3B)
- PIBF1 (progesterone immunomodulatory binding factor 1)
- CTNNA1 (catenin alpha 1)
- ENO1 (enolase 1)
- VEGFA (vascular endothelial growth factor A)
- APLP2 (amyloid beta precursor like protein 2)
- COG6 (component of oligomeric golgi complex 6)
- SEC31A (SEC31 homolog A, COPII component)
- MYH9 (myosin heavy chain 9)
- MAP3K5 (mitogen-activated protein kinase kinase kinase 5)
- ERRFI1 (ERBB receptor feedback inhibitor 1)
- HNRNPH1 (heterogeneous nuclear ribonucleoprotein H1)
- HM13 (histocompatibility minor 13)
- MT2A (metallothionein 2A)
- RPS29 (ribosomal protein S29)
- HKDC1 (hexokinase domain containing 1)
- RPS19 (ribosomal protein S19)
- RPL7A (ribosomal protein L7a)
- LRRFIP1 (LRR binding FLII interacting protein 1)
- RPS6KA3 (ribosomal protein S6 kinase A3)
- NPM1 (nucleophosmin 1)
- RPL37 (ribosomal protein L37)
- PPP1R15A (protein phosphatase 1 regulatory subunit 15A)
- PLSCR2 (phospholipid scramblase 2)
- DCBLD2 (discoidin, CUB and LCCL domain containing 2)
- RPL23 (ribosomal protein L23)
- CALR (calreticulin)
- TTC3 (tetratricopeptide repeat domain 3)
- RPS17 (ribosomal protein S17)
- RACK1 (receptor for activated C kinase 1)
- CALU (calumenin)
- ITGA2 (integrin subunit alpha 2)
- ZSWIM6 (zinc finger SWIM-type containing 6)

Decreased expression (100):
IFIT2, EPSTI1, LYZ, EGR1, STS, STAT1, NPSR1, C6orf132, ZMYND8, TSHZ2, ERBIN, PLSCR1, RSAD2, TXNIP, GMDS, CCNL1, PRKCA, MACC1, TM4SF1, MX2, HLA-E, ZFP36L1, PTPN12, RIGI, BCL2L1,
RABGAP1L, ELF3, PMP22, ALPK1, KLF6, OXSR1, ZNF148, TMEM62, CTSD, MSI2, CEACAM1, PERP, ARHGAP26, IFIT3, ATP10B, DIAPH3, GCNT3, XAF1, PATJ, VCL, TNS4, NT5C3A, HMGB1, NAV1, NECTIN2,
NCKAP5, ABCA1, S100A6, SAMHD1, CSTPP1, SMC4, SAMD12, ZDHHC20, INPP4B, H1-0, TM4SF19, RAB11FIP1, MMP7, ANXA3, PHLDA1, GRIN2B, UBE2R2, ITGA6, KRT19, FOSL2, BMPR2, LAMA4, FOSL1, IFIH1, PDE4D,
BTBD9, UBAC2, IL6ST, FARP1, SORBS1, OASL, EFHD2, CDC42, PTEN, IGFBP3, GPRC5A, PTK2, MAML2, MAP4K4, MECOM, PTMA, FBXO9, FBXO34, PHF11, ETNK1, NKD1, LGALS3, APOL6, TIAM1, CHST11
